Cd2Ap Tfh Lcmv-C13 Infection GSE112778 1
Mus musculus, Enrichr library RNAseq Automatic GEO Signatures Mouse

Study: GSE112778
Set type: genes differentially expressed between conditions of a GEO RNA-seq study

Up-regulated or higher (250):
4933427I04Rik, 5031410I06Rik, A130051J06Rik, A630073D07Rik, Abcg2, Adamts9, Adarb2, Adra1a, Aldh1a3, Alms1-ps2, Amy1, Apba2, Arhgap32, Arl4a, Armcx3, Atg4c, Bahcc1, Bid, Blnk, C3, C6, C87414, Capn6, Cbr4, Ccdc40,
Ccdc62, Cd59b, Cdc5lrt8, Cdc5lrt9, Cdc6, Ceacam1, Ceacam20, Ces1g, Ces5a, Cfap97d2, Chrnb4, Cimip5, Clec12a, Clstn2, Cnbd2, Cndp1, Cntn1, Col26a1, Col8a1, Csprs, Ctla2a, Cul4a, Cxcl12, Cxcl5, Cyp19a1,
Dcdc2a, Dmtn, Dnm1, Dpysl4, Edn3, Eef1akmt3, Elmod1, Elmod2, Enpp1, Epn3, Ermap, Ermn, Fam219a, Fbxw14, Foxp2, Frat2, Gabbr2, Gabrp, Galnt15, Gata5, Gbp2b, Glrb, GM10025, Gm10376, GM10720,
GM10722, Gm10797, Gm12599, Gm13135, Gm13153, Gm13240, Gm14504, Gm14542, Gm14654, Gm14735, Gm14740, Gm15114, Gm16223, Gm16363, Gm16503, Gm16867, Gm17509, Gm18180, Gm21032, GM21967, Gm28042, Gm28539, Gm28583, Gm28906, Gm3002,
Gm31663, Gm3298, Gm37601, Gm38356, Gm4454, Gm45105, Gm4895, Gm5596, Gm5784, Gm57858, Gm5837, Gm6136, Gm6204, Gm6254, Gm6264, Gm6644, Gm7367, Gm7870, Gm8334, Gm8956, Gm8991, Gm9236, Gm9432, Grk1, Grk4,
Gvin-ps5, H1f8, H2ac7, Hacd1, Heatr5a, Hemk2, Hfe, Ifit1bl2, Ighg2b, Ighg2c, Igkv1-117, IL1F9, Il5ra, Irx5, Kcnb2, Kcnq3, Klhdc7a, Lrrc74b, Ltbp4, Ly6g6c, Ly6m, Macir, Mars2, Mcmdc2, Mid1,
Mmp12, Mrgprc2-ps, Mtrf1, Mttp, Muc6, Mup9, Ndnf, Npy1r, Nr2c2ap, Nrip2, Nrxn1, Obox3, Or2y7, Osbpl6, Pam, Paqr3, Pdp1, Phyhipl, Pld2, Plscr2, Pm20d1, Ppl, Ppp1ccb, Ppp1r9a, Pramel39-ps,
Prcp, Prdm11, Prkcg, Prlr, Prrg1, Psg23, Ptprd, Pwwp4c, Rasgrp2, Rhox4c, RP23-281F13.1, RP23-417L14.6, Rpl14-ps1, Rpl28-ps1, Rprm, Rps6-ps4, Rpsa-ps10, Rrh, Rslcan18, Rtkn2, Rtp3, Cabp1, S2bpcox16, Saa4, Sema3a,
Senp8, Sgms2, Sh3bgrl2, Slc18b1, Slc28a3, Slc4a3, Slc7a11, Slc7a2, Spns3, Srp54a, Srsf3-ps, Sytl4, Tbcel, Tcte2, Tex15, Timp4, Tlcd1, Tma16, Tmem178b, Tmem266, Tmem38b, Tnfrsf10b, Trav16, Triml1, Trpm8,
Tsc22d3, Tspan7, Tulp3, Uba1y, Ugt1a6a, Unc5c, Unc93a, Upp2, Vangl1, Vegfd, Veph1, Vmn1r-ps128, Vmn2r32, Vmn2r55, Vsx2, Wnk3, Zan, Zbed4-ps3, Zc3hav1l, Zfp449, Zfp560, Zfp697, Zfp874a, Zfp953, Zfp980

Down-regulated or lower (250):
Abcd4, Abhd8, Abi3, Acox1, Agap3, AI597479, Aldh18a1, Alg12, Amdhd2, Ap4m1, Atp6ap1, Bckdhb, Bnip3l-ps, Cacfd1, Caml, Card14, Cbarp, Ccdc51, Cdc5lrt10, Cdc5lrt7, Cdip1, Cdk5r1, Cdk5rap1, Cep164, Cerk,
Cetn2, Cmtm6, Cntd1, Cox19, Cptp, Creld2, Cstpp1, Cul9, Cyren, D830030K20Rik, Dbf4, Dctn4, Ddt, Dph2, Dpp7, Dpp9, Dusp12, Dvl1, Dync2i2, E130208F15Rik, E2f3, Eif2ak3, Elmo3, Elmod3, Ephb6,
Eps15l1, Evi2, Fam222a, Fam53c, Fbxw8, Fhip2a, Flcn, Frmd6, Galns, Galnt10, Gbp10, Gid8, Gins2, Gldn, Gm10177, Gm12191, Gm12620, Gm13835, Gm14325, Gm15109, Gm15387, Gm17027, GM17305, Gm3851, Gm4204,
Gm43103, Gm43302, Gm4366, Gm43712, Gm4735, Gm4742, Gm5526, Gm6430, Gm6542, Gm6685, Gm6736, Gm7027, Gm7347, Gm7645, Gm8281, Gm9531, Gpaa1, Gpc1, Gvin-ps3, Gvin2, Gypc, H2bc11, H2bc14, H2bc9, H3c4,
Haghl, Hax1, Hmgxb4, Hras, Hsdl1, Hsf1, Ifnz, Ighmbp2, Il9r, Inf2, Ipo13, Irf2bpl, Isyna1, Itpripl2, Jund, Katnb1, Kctd18, Khdc4, Khnyn, Kin, Kti12, Llph-ps2, Lpxn, Lratd1, Lrrc8b,
Lsm1, Ly96, Man1a, Map2k2, Marveld2, Matcap1, Mavs, Mcts2, Mettl9, Mfn2, Mipep, Mocos, Mrpl30, Msra, mt-Atp6, Mtmr4, Mvb12b, Nagpa, Ncaph2, Nherf1, Nt5dc3, Nudcd1, Oas2, Parp10, Pcbp4,
Pcca, Pdk1, Pglyrp2, Pgp, Phf5a, Pja2, Pla2g4b, Plekhm2, Plscr1, Polr1h, Polr3h, Pramel61, Prmt2ip, Prmt7, Prr14, Psen2, Psme2b, Psmg4, Ptrh1, Pwwp4d, Rab26, Rab2b, Ramp1, Rbm12b1, Rex2,
Rfx2, Rnf215, Rpl19-ps1, Rpl19-ps11, Rpl36-ps12, Rps15a-ps6, Rps27a-ps2, S1pr2, Sap18b, Sbsn, Scamp2, Scmh1, Serpinb6a, Serpinb9, Sh3glb2, Shmt1, Sidt2, Siral2, Slc15a3, Slc25a39, Slc44a1, Smarca5-ps, Smarce1-ps1, Susd4, Taf5l,
Tagap, Tagap1, Tbc1d10a, Tchp, TCTE3, Tgtp1, Tlr3, Tmem128, Tmem9, Tnfsf13b, Tor3a, Tprn, Tpt1-ps6, Traf2, Trappc6b, Trav4-3, Trav6-7-dv9, Trbc1, Trbv13-1, Trex1, Trim30d, Trim45, Trp53rkb, Ttc1, Ttc7,
Usp18, Vcl, Vegfb, Vps16, Vps18, Vps8, Washc5, Xlr3b, Ywhaq-ps3, Zc3h3, Zfp12, Zfp386, Zfp51, Zfp706, Zfp707, Zfp781b, Zfp825, Zfp942, Zfp960, Zfp984, Zfp995, Zmym6, Znf41-ps, Zscan2, Zxdc
